Gene list: 28d AMT
Species: Rattus norvegicus
Database: Enrichr library TG GATES 2020
Set type: genes differentially expressed in rat or human cells and tissues after a compound
Resource: https://toxico.nibiohn.go.jp/english/

Genes (284):
Abcb1a, Onecut1, Sqle, Psmb8, Dusp1, LOC102554727, Pdgfrb, Adgrg2, Nceh1, Tmed3, Colq, Zkscan5, ALDR5, Por, Fkbp11, Gpr146, Tle3, Cyp2t1, Pter, Igfbp2, Snx11, Agxt, Gucy1b2, Ca1, Paqr9,
Aldh1a1, Inhbe, Nrep, Clec2d2l2, Hycc2, Inhbc, Txndc5, Asah1, Zdhhc2, Mgst2, R3hdm2, Asb5, Macir, Fam111a, Comtd1, Elovl1, Ranbp10, Erg28, Xiap, Fasn, Hmgn3, Isyna1, Mtmr7, Nek6, Pabpn1,
LOC102546766, C2h4orf33, Papss2, Hyal3, Fads3, Hdc, Serpina7, Il18bp, LOC100912449, St6galnac4, Gstt3, Igfbp3, Acsm2, Zng1a, Otub2, Rnf144b, Chka, Gsr, Cyp8b1, IGHM, Elovl5, Gsta4, Timm10b, Lox, Lrp5,
Akr7a3, Vps37b, Ces1d, Acsl3, Enc1, Nol3, Ccdc66, Slc6a6, Ephx2, Ugt2a1, Akr1c3, Atp6ap1l, Pop1, Egln3, Cds1, Ano7, Bbs2, Krt20, Ssx2ip, Ca2, Nr1d2, Abca8, Glyatl2, Bcl6b, Rpp21,
Abcc3, Tmem97, Rbm39, Phgdh, Gna14, Gnmt, Crat, Cyp3a2, Mageh1, Gsta3, Fam220a, Cyp2j4, Arpp19, Asns, Gstp3, Ugt2b34, Spin2b, Cers6, Mrpl50, Dmgdh, Mrps33, Tmem184c, Lepr, Crem, Klf6,
Raph1, Ca3, Ttpal, LOC100911506, Bambi, Acmsd, Atp2b2, Cyp3a23-3a1, Crot, Akr1d1, Sbspon, Tom1l2, Psma7, Pklr, Gstm4, Cltb, Rbbp8, Yars2, Dact2, NUDT10, Cdkl4, Cyp1a1, Ugt2b15, Ccl5, Aldh1l2,
Slc6a9, Ephx1, Gclm, Stac3, Thnsl1, Rpl7, Cyp26a1, Eif4ebp1, Zwint, Cndp2, Cmya5, Mrps18c, Sds, Aig1, Echdc1, Atxn1l, Prodh1, Scd, LOC102550246, Zfp422, Obp3, Cd276, Prtg, Slc4a4, Lpl,
Adam15, Vegfb, Abhd2, Eml4, Gpx2, Mtap, Gbp7, LOC134484068, Ptprf, Afg2b, Wfdc21, Ezr, Mmgt1, Sri, Cystm1, Cdc42ep5, Epcam, Vnn1, Vamp2, C8h11orf52, Me1, Atf5, Sorl1, Icam1, Ugt2b34l1,
Slc44a4, Ugt2b, Anxa7, Hsd17b6, Cxcl9, Il2rb, Polg2, Slco1a6, Lin7a, Sgpl1, Psat1, Tbcel, Nrg1, Esr1, App, St8sia1, Snx10, Csad, Gclc, Adora2b, Tmem98, Cxadr, Fabp5, Lbp, Cpq,
Gls2, Myadm, Npdc1, Gpd1l, Slco1a4, Slfn3, Ipp, Pik3c3, Gnai3, Tnfaip3, LOC102553917, Afp, Tapbp, Cryab, Slc35e3, Mnd1, Col1a1, Ubash3a, Rras, Entpd5, Fn3k, Apoc2, Cdkn3, Zdhhc23, Mafb,
Cidea, Efna5, Pdcl3, Msra, Aldh1a7, RGD1559600, Cadm1, PRSS43, Trak1, Hao2, Acp3, Pla2g12a, Nipal2, Pck2, Cyp51, Igfals, Pip4p2, Slc22a5, Hhex, Dab1, Mpg, Nr3c1, Csrp1, Tsx, Cd14,
Socs2, Manba, Trim32, Msmo1, Magee1, Akap8l, Cyp4f17, Gstm3, Ugt2b1
